Set: proxyphylline-7290
Species: Homo sapiens
Database: Harmonizome dataset CMAP Signatures of Differentially Expressed Genes for Small Molecules
Set type: small molecule perturbation
Association: gene-small molecule associations by differential expression of gene following small molecule perturbation
Measurement: gene expression by microarray

Increased expression (100):
ABCB9 ACVR1B ADAM8 AKR1C2 AP2A2 AP5Z1 APOH APPBP2 ARHGAP28 ATPAF2 ATXN2L BATF3 BIN1 CD40 CDK3 CIDEC CLCN4 CXCL3 DPF3 E2F4 EFNB1 EGFR EGR1 EPB41L4B ERCC4
FAS FLJ11292 GIPR GPR107 GPR157 GRB7 GSTA3 HNRNPU HSPA6 HTR7 IFT54 IL15 INO80B JAG1 KCNC1 KHK KLHL29 LIMK1 LRRC41 LRRC61 LSM4 MARS1 MC1R MED25 MFAP3L
MICAL1 MST1 MTUS1 MUC1 NDE1 NDST1 NINJ1 NOTCH1 NPC1 PAK1 PDE4DIP PDGFA PHC1 PRDM2 PRR15L PTGIS PTPRS PVR RBMS3 REST RGS10 RUNDC3B S100A13 SCAMP5 SCN1B
SCN3A SCUBE3 SERHL2 SH2D2A SLC68A1 SLC7A1 SMPD1 SPINK5 SPO11 SPRR2B SRD5A2 TAF9B TBC1D22A TEX261 TLN2 TMBIM1 TNK1 TRANK1 TSLIG2 WIPF1 WNT6 ZCWPW1 ZFP30 ZNF276 ZNF391

Decreased expression (99):
- BAK1 (BCL2 antagonist/killer 1)
- FAM50B (family with sequence similarity 50 member B)
- ESM1 (endothelial cell specific molecule 1)
- POLI (DNA polymerase iota)
- DLL3 (delta like canonical Notch ligand 3)
- CCP110 (centriolar coiled-coil protein 110)
- USP27X (ubiquitin specific peptidase 27 X-linked)
- SP140L (SP140 like nuclear body protein)
- RIGI (RNA sensor RIG-I)
- HDAC5 (histone deacetylase 5)
- DLK1 (delta like non-canonical Notch ligand 1)
- ZNF83 (zinc finger protein 83)
- FPGS (folylpolyglutamate synthase)
- KCTD15 (potassium channel tetramerization domain containing 15)
- SMPDL3A (sphingomyelin phosphodiesterase acid like 3A)
- CTSK (cathepsin K)
- AKR1B1 (aldo-keto reductase family 1 member B)
- ZNF408 (zinc finger protein 408)
- NT5C (5', 3'-nucleotidase, cytosolic)
- TSKU (tsukushi, small leucine rich proteoglycan)
- RPL13P5 (ribosomal protein L13 pseudogene 5)
- PTCD2 (pentatricopeptide repeat domain 2)
- LUC7L (LUC7 like)
- CILK1 (ciliogenesis associated kinase 1)
- ARMC6 (armadillo repeat containing 6)
- DCUN1D2 (defective in cullin neddylation 1 domain containing 2)
- EGF (epidermal growth factor)
- PLEKHO2 (pleckstrin homology domain containing O2)
- KRT6A (keratin 6A)
- HSD3B2 (hydroxy-delta-5-steroid dehydrogenase, 3 beta- and steroid delta-isomerase 2)
- PRKAA2 (protein kinase AMP-activated catalytic subunit alpha 2)
- PIM1 (Pim-1 proto-oncogene, serine/threonine kinase)
- CEP112 (centrosomal protein 112)
- SH3TC2 (SH3 domain and tetratricopeptide repeats 2)
- ACTR3B (actin related protein 3B)
- SHPK (sedoheptulokinase)
- PID1 (phosphotyrosine interaction domain containing 1)
- CLUH (CLUH binding protein of NUMT mRNA)
- RNF126P1 (ring finger protein 126 pseudogene 1)
- CDKN2D (cyclin dependent kinase inhibitor 2D)
- SLC25A10 (solute carrier family 25 member 10)
- TYK2 (tyrosine kinase 2)
- MAP3K20 (mitogen-activated protein kinase kinase kinase 20)
- CYP17A1 (cytochrome P450 family 17 subfamily A member 1)
- ERN2 (endoplasmic reticulum to nucleus signaling 2)
- SMARCD3 (SWI/SNF related BAF chromatin remodeling complex subunit D3)
- ANXA2P3 (annexin A2 pseudogene 3)
- STAR (steroidogenic acute regulatory protein)
- ZDHHC11 (zDHHC palmitoyltransferase 11)
- ATAD2B (ATPase family AAA domain containing 2B)
- PLA2G4A (phospholipase A2 group IVA)
- ABHD8 (abhydrolase domain containing 8)
- CCS (copper chaperone for superoxide dismutase)
- DDX31 (DEAD-box helicase 31)
- ST3GAL5 (ST3 beta-galactoside alpha-2,3-sialyltransferase 5)
- TNS2 (tensin 2)
- GNAZ (G protein subunit alpha z)
- PNRC1 (proline rich nuclear receptor coactivator 1)
- FAH (fumarylacetoacetate hydrolase)
- SSNA1 (SS nuclear autoantigen 1)
- MAPK12 (mitogen-activated protein kinase 12)
- LZTR1 (leucine zipper like post translational regulator 1)
- SND1-IT1 (SND1 intronic transcript 1)
- THBS3 (thrombospondin 3)
- ADPRM (ADP-ribose/CDP-alcohol diphosphatase, manganese dependent)
- XRCC1 (X-ray repair cross complementing 1)
- GPATCH1 (G-patch domain containing 1)
- SLC25A13 (solute carrier family 25 member 13)
- ZNF415 (zinc finger protein 415)
- PPP2R3B (protein phosphatase 2 regulatory subunit B''beta)
- IRF9 (interferon regulatory factor 9)
- SLC2A6 (solute carrier family 2 member 6)
- COLGALT2 (collagen beta(1-O)galactosyltransferase 2)
- ZNF668 (zinc finger protein 668)
- MPST (mercaptopyruvate sulfurtransferase)
- TRIM45 (tripartite motif containing 45)
- CLDN3 (claudin 3)
- TRIM26 (tripartite motif containing 26)
- MMACHC (metabolism of cobalamin associated C)
- DCAF4 (DDB1 and CUL4 associated factor 4)
- OPA3 (outer mitochondrial membrane lipid metabolism regulator OPA3)
- CHMP6 (charged multivesicular body protein 6)
- LNPEP (leucyl and cystinyl aminopeptidase)
- PLD2 (phospholipase D2)
- MFGE8 (milk fat globule EGF and factor V/VIII domain containing)
- USP6NL (USP6 N-terminal like)
- ANKRD36 (ankyrin repeat domain 36)
- WDR91 (WD repeat domain 91)
- RAB3IL1 (RAB3A interacting protein like 1)
- SPAG4 (sperm associated antigen 4)
- SNX15 (sorting nexin 15)
- BRIX1 (biogenesis of ribosomes BRX1)
- CHML (CHM like Rab escort protein)
- TAF15 (TATA-box binding protein associated factor 15)
- MEIS3P1 (Meis homeobox 3 pseudogene 1)
- CLDN15 (claudin 15)
- IPPK (inositol-pentakisphosphate 2-kinase)
- KCNN4 (potassium calcium-activated channel subfamily N member 4)
- KBTBD4 (kelch repeat and BTB domain containing 4)
